Gene set: CPC006 THP1 6H-mw-a1-12-10.0
Species: Homo sapiens
Database: Enrichr library LINCS L1000 Chem Pert
Set type: genes differentially expressed after treatment with a drug or compound
Resource: https://clue.io/

Up-regulated or higher (126):
AASS ABCC5 ABLIM1 ADCY2 ADH5 ADK AFF1 AGO2 AIRIM AKT3 AMACR AMDHD2 ANKRA2 ANP32A APBA1 APOE AQP7 ARHGAP19 ARHGAP22 ARIH1 ATF1 ATF4 ATP1A1 ATP2B1 ATP6V0A1
ATP6V1E1 ATXN2L AURKA B4GALT4 BAP1 BCKDK BCL10 BHLHE40 BMP3 BTD CALU CAPRIN1 CCNB1 CCND2 CDC42EP4 CEP104 CFH CHP2 CHRD CLCN4 CLDN7 CLEC16A CLN8 CLOCK CMAS
CNTNAP2 COCH COL4A3 CTSE DDX31 DHRS7 DICER1 DPYSL3 DTX2 EIF4E ELP3 ERG FAM149B1 FAM182B GABRR2 GLUL GTF2H3 HNRNPH3 HSPH1 HUNK IDUA IFT122 IGFALS IGHM IL17RC
INSL6 INVS IPPK ISYNA1 ITGA4 ITM2B JPT2 KAT8 KCNJ1 KIF18B KIRREL1 KLHL27 KRT4 LINS1 MAP4K5 MELK MIA2 MRPS12 MYO10 NOSIP NOX4 NPBWR2 NR2F6 NTRK2 ODR4
PATJ PGAM1 PHKA1 PIP4K2C PLA2G2E PMPCA PROM1 PTK2B PTN PYY RAB11FIP2 RAD50 RNF34 RNH1 RPS6KB1 SIRT3 SMC1A SYK TAF1A TAF4 TAFAZZIN TANK TNK2 TRPM3 ULK2
ZC3H7B

Down-regulated or lower (44):
ABHD2, ACTB, ADK, AP3S2, ATP5ME, ATP5MG, ATXN7L1, BBLN, BIN1, BMAL1, CAST, CEP135, CEP290, CNTNAP1, CTTN, EPHX2, FERMT2, FPGS, FPGT, FXR2, GABBR1, GATA3, GNB1L, GPATCH8, HCG4,
HPRT1, IER3, IFNA2, IL1R1, NPM1, NRAS, PAICS, PAIP1, QTGAL, RRP1B, RXYLT1, SKIC2, SMARCC1, SMNDC1, ST6GAL1, TIMM9, TRPV6, ZNF821, ZNF862
